Organism: Homo sapiens
Source: Harmonizome dataset CM4AI KOLF21J CRISPRi Gene Perturbation Atlas
Set type: gene perturbation
Association: gene-gene perturbation associations by differential expression of gene A following perturbation of gene B
Measurement: gene expression by RNA-seq

Increased expression (230):
MAGEB2, FAM167A, ADGRE3, RSPH6A, CD209, PGAM4, PCDHGB3, CLEC19A, GJB3, PAX8, LYVE1, CARD16, SLC6A2, CCDC17, MAP1LC3C, CD300LG, LIPK, SLC22A14, SLC22A16, LOX, CD274, INHBB, TNFRSF13B, TUBB1, GPR21,
FLI1, SPACA7, OR56A5, SLC10A5, RNASE6, SMCO3, DSPP, WFDC11, ABRA, LKAAEAR1, IRX5, PRDM13, ATOH7, RBM7, C1orf146, FSCN2, RGPD4, TRIM42, NPIPA3, WNT8B, HBM, BFSP2, ATOH1, CLNK, LOC107986837,
TMOD4, GBP6, OR10H5, CCER2, ELOVL3, TMIGD1, OR6F1, SAG, MIOX, TTR, TCIM, GASK1B, CIMIP7, LRRC8C-DT, SPMIP3, SMIM43, TRIM75, ODAPH, VXN, CCDC187, RTL9, PLAAT2, F5, GATA1, GATA3,
PRR4, C1QTNF1, GLP2R, MIP, DMBX1, TMEM235, LDHAL6B, ANXA10, OR8D4, C3orf80, GJD2, CLDN22, RNF183, SOAT2, ROPN1, TMEM119, GPR85, LRRC70, FRK, VCX3B, BARX2, MS4A13, AMBN, IL12B, EMX2,
MKRN3, WFDC1, GOLGA6A, CALHM1, GLT1D1, F2RL3, CPA4, NPBWR1, CXCR6, AQP8, PIH1D2, OMP, TBPL2, PYHIN1, TIGIT, CCL24, CLIC4, NXNL1, UBQLNL, FATE1, IL40, VWA7, THBD, SLC38A3, LHX2,
GOLGA8K, IGIP, POU4F1, GPR149, OSR1, PCDHAC2, OPALIN, PRH2, DLX5, B4GALNT1, FBXO47, CDRT15L2, SVOP, UTS2B, CFAP61, ITGB7, CLEC9A, SCNN1B, GDPD3, MEPE, GPRC5D, TGM6, HTR4, GLT6D1, PRRX1,
DUOXA1, ABCA13, GALNT15, CD80, APOL4, NUTM2D, IL33, GREM1, POTEJ, POU3F2, LRRC31, SLX1A, SLC34A1, ADRA1B, PSORS1C1, DMRTC1, C9orf50, FGF17, CMPK2, ZNF324, SP140L, TMEM132E, MT1F, LARS1, MRPS33,
SLC10A3, NBPF9, CNTNAP3B, SLC7A14, EXOSC1, ERVW-1, ZC3H12C, TOP1MT, PPCDC, TMEM54, ZNF569, BHMT, KLHL21, ABCC1, MRPL53, PDCD11, SSTR2, ZNF16, RBM4, RENBP, LRP2, ZNF500, NINJ2, LAYN, TOLLIP,
SMU1, SUCLG1, RGS19, ATF2, ZBTB21, GUCY1A2, MRNIP, SERF2, RBM12, PPOX, HDAC5, AIG1, NFAT5, H2BC11, XAB2, CCNC, HCLS1, SPART, GIPR, CENPT, NUP210L, DOCK10, B9D1, SLC29A2, LBP,
PRPH2, TMC3, ZNF813, TSLIG3B, GRIK1

Decreased expression (81):
FLNC, BAHCC1, ZNF750, CCDC43, CADM2, LONRF2, METTL27, ERVFRD-1, UTP6, SLC29A3, MRAP, ANGPTL8, INHBC, MAEL, LYL1, AQP7, SKA3, SHE, CDH17, ANKRD53, SERTM1, DEPP1, P2RX1, CHRNA7, ZNF597,
C3orf62, MGARP, CFAP53, CARMIL3, KLKB1, ERV3-1-ZNF117, ZNF398, CRIP3, RPAIN, AEBP2, PCDHGB6, RP1L1, MST1R, EPAS1, PACC1, MYO6, PDXK, KLHL29, COL9A2, TOM1L1, GSS, SLC26A3, FBN3, COMMD7, DDOST,
TOB2, GABRQ, PTPRO, NOM1, CENPX, ELOVL2, PMFBP1, FAM221B, C16orf54, PROB1, SHKBP1, RNF40, CBX2, FAS, MNS1, NDRG2, CCDC106, LDHAL6A, CNR1, KCTD8, ATP6V1D, SLC2A6, PDE8B, POU2F1, ANK3,
COLGALT2, TRIT1, PRNP, OPA3, IRX2, ETS1

Set: CD7
CD7 molecule. This gene encodes a transmembrane protein which is a member of the immunoglobulin superfamily. This protein is found on thymocytes and mature T cells. It plays an essential role in T-cell interactions and also in T-cell/B-cell interaction during early lymphoid development. [provided by RefSeq, Jul 2008] (NCBI Entrez Gene Database, 924)
